Gene list: Prestwick-692-4424
Species: Homo sapiens
Database: Harmonizome dataset CMAP Signatures of Differentially Expressed Genes for Small Molecules
Set type: small molecule perturbation
Association: gene-small molecule associations by differential expression of gene following small molecule perturbation
Measurement: gene expression by microarray

Increased expression (98):
ASIC1, PEG10, C1QTNF1, SLCO2A1, PDE1C, SCUBE3, URB1, GJA4, CHRNA4, DOP1B, LEF1, TBC1D22B, ZNF362, HLA-DQB2, PRKACA, CLTB, ATP11A, TMEM80, GABARAPL1, ECEL1, LIM2, CRISP2, SORBS2, PCDHB11, SOCS7,
SAMD4A, TCF12, THY1, SEMA4F, PML, CASP2, RO60, IGLL3P, PCNX1, RARA, LYL1, CELF2, ASPN, OR1E1, FASTKD4, PAPPA2, TM4SF4, SRRM2, POLM, SH3GL3, TYRP1, CLCN1, FYN, GGT1, CEP41,
SECTM1, TFR2, GABRD, IL1R1, ST3GAL4, SLC16A4, ZDHHC8BP, SVIL, IGFBP5, PRDX2, BAIAP3, SEC24D, SAYSD1, SYNE1, WSB1, CTNS, MAPK14, CNOT9, CHRNB2, ATP8A2, CEBPD, PPP2R5B, CCDC85B, ADAM22, ITPR3,
CALB2, GDPD2, NUP188, MYO7A, CRMP1, HOXA4, SLC12A4, MIER2, MIR622, E2F5, HEY2, SDS, MMP24, HTR1B, POU2F2, KLK13, GM2A, FRMD1, HTR2A, ZNF507, BCAN, SPAG8, SEC24A

Decreased expression (97):
- PIK3R5 (phosphoinositide-3-kinase regulatory subunit 5)
- ZNF197 (zinc finger protein 197)
- KCNQ3 (potassium voltage-gated channel subfamily Q member 3)
- SMIM14 (small integral membrane protein 14)
- ARHGEF17 (Rho guanine nucleotide exchange factor 17)
- ODAD2 (outer dynein arm docking complex subunit 2)
- MCTP2 (multiple C2 and transmembrane domain containing 2)
- SPRR2B (small proline rich protein 2B)
- OR2F1 (olfactory receptor family 2 subfamily F member 1)
- CORT (cortistatin)
- ERCC2 (ERCC excision repair 2, TFIIH core complex helicase subunit)
- NEUROD1 (neuronal differentiation 1)
- DBF4B (DBF4B-CDC7 kinase regulatory subunit)
- ITGA3 (integrin subunit alpha 3)
- PDZD2 (PDZ domain containing 2)
- STARD5 (StAR related lipid transfer domain containing 5)
- THRB (thyroid hormone receptor beta)
- MAPK10 (mitogen-activated protein kinase 10)
- NPY4R (neuropeptide Y receptor Y4)
- PCDH17 (protocadherin 17)
- HIRA (histone cell cycle regulator)
- AP1S1 (adaptor related protein complex 1 subunit sigma 1)
- GPC3 (glypican 3)
- PRKCE (protein kinase C epsilon)
- HIVEP3 (HIVEP zinc finger 3)
- EMSY (EMSY transcriptional repressor, BRCA2 interacting)
- SLC12A6 (solute carrier family 12 member 6)
- ZNF76 (zinc finger protein 76)
- VASH2 (vasohibin 2)
- H3C7 (H3 clustered histone 7)
- GPR3 (G protein-coupled receptor 3)
- SPINK2 (serine peptidase inhibitor Kazal type 2)
- KCNMB3 (potassium calcium-activated channel subfamily M regulatory beta subunit 3)
- DGKQ (diacylglycerol kinase theta)
- KCNIP1 (potassium voltage-gated channel interacting protein 1)
- KHDRBS3 (KH RNA binding domain containing, signal transduction associated 3)
- TMEM158 (transmembrane protein 158)
- B3GALT4 (beta-1,3-galactosyltransferase 4)
- HNRNPA3P1 (heterogeneous nuclear ribonucleoprotein A3 pseudogene 1)
- IL1RAPL2 (interleukin 1 receptor accessory protein like 2)
- KANSL1L (KAT8 regulatory NSL complex subunit 1 like)
- ARPIN (actin related protein 2/3 complex inhibitor)
- TMA16 (translation machinery associated 16 homolog)
- AFDN-DT (AFDN divergent transcript)
- ARR3 (arrestin 3)
- RNF2 (ring finger protein 2)
- ADM (adrenomedullin)
- ARC (activity regulated cytoskeleton associated protein)
- KLK5 (kallikrein related peptidase 5)
- SLC9A8 (solute carrier family 9 member A8)
- PDE8B (phosphodiesterase 8B)
- GPR157 (G protein-coupled receptor 157)
- KREMEN2 (kringle containing transmembrane protein 2)
- FBXL2 (F-box and leucine rich repeat protein 2)
- HTR1E (5-hydroxytryptamine receptor 1E)
- CYP4F11 (cytochrome P450 family 4 subfamily F member 11)
- STIM1 (stromal interaction molecule 1)
- NKX2-5 (NK2 homeobox 5)
- C1orf105 (chromosome 1 open reading frame 105)
- BTF3P12 (basic transcription factor 3 pseudogene 12)
- RBFOX1 (RNA binding fox-1 homolog 1)
- CYP7B1 (cytochrome P450 family 7 subfamily B member 1)
- MTHFD2L (methylenetetrahydrofolate dehydrogenase (NADP+ dependent) 2 like)
- NPY1R (neuropeptide Y receptor Y1)
- BTF3P11 (basic transcription factor 3 pseudogene 11)
- HYAL3 (hyaluronidase 3)
- SEC14L5 (SEC14 like lipid binding 5)
- ADAM2 (ADAM metallopeptidase domain 2)
- CLGN (calmegin)
- SCHIP1 (schwannomin interacting protein 1)
- ITGA10 (integrin subunit alpha 10)
- POPDC3 (popeye domain cAMP effector 3)
- PLAC1 (placenta associated 1)
- KLHL29 (kelch like family member 29)
- ZNF750 (zinc finger protein 750)
- BAX (BCL2 associated X, apoptosis regulator)
- HS3ST3A1 (heparan sulfate-glucosamine 3-sulfotransferase 3A1)
- LMNB1 (lamin B1)
- LOXL3 (lysyl oxidase like 3)
- IL12RB1 (interleukin 12 receptor subunit beta 1)
- DUSP8 (dual specificity phosphatase 8)
- LHX6 (LIM homeobox 6)
- RUSC2 (RUN and SH3 domain containing 2)
- CDK6 (cyclin dependent kinase 6)
- CRLF1 (cytokine receptor like factor 1)
- ROBO3 (roundabout guidance receptor 3)
- AGMAT (agmatinase (putative))
- RORC (RAR related orphan receptor C)
- TAS2R10 (taste 2 receptor member 10)
- OCLM
- IFIT1 (interferon induced protein with tetratricopeptide repeats 1)
- TRPV1 (transient receptor potential cation channel subfamily V member 1)
- ACBD4 (acyl-CoA binding domain containing 4)
- TUBA3C (tubulin alpha 3c)
- GPR143 (G protein-coupled receptor 143)
- ZNF250 (zinc finger protein 250)
- KCNN1 (potassium calcium-activated channel subfamily N member 1)
